# hydrastine hydrochloride-7309

Organism: Homo sapiens
Source: Enrichr library Old CMAP
Set type: genes differentially expressed after treatment with a drug or compound
Resource: http://www.broadinstitute.org/cmap/

Up-regulated or higher (100):
- ABHD2 (abhydrolase domain containing 2, acylglycerol lipase)
- ACOX3 (acyl-CoA oxidase 3, pristanoyl)
- AKR1B10 (aldo-keto reductase family 1 member B10)
- AMBRA1 (autophagy and beclin 1 regulator 1)
- AMT (aminomethyltransferase)
- APOL6 (apolipoprotein L6)
- ARHGDIA (Rho GDP dissociation inhibitor alpha)
- ATF6B (activating transcription factor 6 beta)
- ATXN2L (ataxin 2 like)
- B4GALT1 (beta-1,4-galactosyltransferase 1)
- CCDC71 (coiled-coil domain containing 71)
- CD33 (CD33 molecule)
- CDK10 (cyclin dependent kinase 10)
- CDK3 (cyclin dependent kinase 3)
- CDV3 (CDV3 homolog)
- CEP135 (centrosomal protein 135)
- CSF1R (colony stimulating factor 1 receptor)
- DTNA (dystrobrevin alpha)
- EGFR (epidermal growth factor receptor)
- EIF2S2 (eukaryotic translation initiation factor 2 subunit beta)
- ELK3 (ETS transcription factor ELK3)
- ESR1 (estrogen receptor 1)
- FBXO31 (F-box protein 31)
- GABRA2 (gamma-aminobutyric acid type A receptor subunit alpha2)
- GABRR2 (gamma-aminobutyric acid type A receptor subunit rho2)
- GNA14 (G protein subunit alpha 14)
- H3C3 (H3 clustered histone 3)
- HDAC11 (histone deacetylase 11)
- HDAC9 (histone deacetylase 9)
- HDGFL3 (HDGF like 3)
- HIVEP3 (HIVEP zinc finger 3)
- IDI2-AS1 (IDI2 antisense RNA 1)
- ING1 (inhibitor of growth family member 1)
- IQCK (IQ motif containing K)
- KCTD13 (potassium channel tetramerization domain containing 13)
- KCTD17 (potassium channel tetramerization domain containing 17)
- KDM4C (lysine demethylase 4C)
- KLF12 (KLF transcription factor 12)
- KYNU (kynureninase)
- LMNB1 (lamin B1)
- LOC729806
- LSM4 (LSM4 homolog, U6 small nuclear RNA and mRNA degradation associated)
- LYPD3 (LY6/PLAUR domain containing 3)
- MAP7 (microtubule associated protein 7)
- MARK4 (microtubule affinity regulating kinase 4)
- MIIP (migration and invasion inhibitory protein)
- MINDY2 (MINDY lysine 48 deubiquitinase 2)
- MTA1 (metastasis associated 1)
- MTSS2 (MTSS I-BAR domain containing 2)
- MVK (mevalonate kinase)
- MXD4 (MAX dimerization protein 4)
- NCAPH2 (non-SMC condensin II complex subunit H2)
- NDE1 (nudE neurodevelopment protein 1)
- NPY1R (neuropeptide Y receptor Y1)
- NSD3 (nuclear receptor binding SET domain protein 3)
- PBXIP1 (PBX homeobox interacting protein 1)
- PDE4C (phosphodiesterase 4C)
- PHF20 (PHD finger protein 20)
- PIP (prolactin induced protein)
- PIP5K1A (phosphatidylinositol-4-phosphate 5-kinase type 1 alpha)
- PLCH2 (phospholipase C eta 2)
- PPP3R1 (protein phosphatase 3 regulatory subunit B, alpha)
- RAD51B (RAD51 paralog B)
- RARG (retinoic acid receptor gamma)
- RHOT2 (ras homolog family member T2)
- RUNX1T1 (RUNX1 partner transcriptional co-repressor 1)
- SCN1B (sodium voltage-gated channel beta subunit 1)
- SEMA4F (ssemaphorin 4F)
- SGSM3 (small G protein signaling modulator 3)
- SIAH1 (siah E3 ubiquitin protein ligase 1)
- SIPA1L3 (signal induced proliferation associated 1 like 3)
- SLC24A1 (solute carrier family 24 member 1)
- SMPD1 (sphingomyelin phosphodiesterase 1)
- SMR3A (submaxillary gland androgen regulated protein 3A)
- SPIDR (scaffold protein involved in DNA repair)
- STATH (statherin)
- SYT5 (synaptotagmin 5)
- TADA2A (transcriptional adaptor 2A)
- TBC1D22A (TBC1 domain family member 22A)
- THRAP3 (thyroid hormone receptor associated protein 3)
- TJAP1 (tight junction associated protein 1)
- TK2 (thymidine kinase 2)
- TMC6 (transmembrane channel like 6)
- TMT1A (thiol methyltransferase 1A)
- TNK1 (tyrosine kinase non receptor 1)
- TOP3A (DNA topoisomerase III alpha)
- TRIM2 (tripartite motif containing 2)
- TUSC3 (tumor suppressor candidate 3)
- UGT2B15 (UDP glucuronosyltransferase family 2 member B15)
- VCAN (versican)
- VIPR2 (vasoactive intestinal peptide receptor 2)
- VPS13D (vacuolar protein sorting 13 homolog D)
- WIZ (WIZ zinc finger)
- XYLB (xylulokinase)
- ZC3H7B (zinc finger CCCH-type containing 7B)
- ZFR (zinc finger RNA binding protein)
- ZNF253 (zinc finger protein 253)
- ZNF41 (zinc finger protein 41)
- ZNF85 (zinc finger protein 85)
- ZNF862 (zinc finger protein 862)

Down-regulated or lower (100):
C1QTNF1 DDX54 KCNJ2 RIN1 EFNA3 SCAI IMPACT ZMAT5 CRYBB2P1 ATAD2B TMBIM1 PCSK7 H2AC17 SLC25A10 TMOD3 NDRG4 RPS6KB2 EIF5A2 PHKG2 CYP17A1 SIX1 CDK9 DDX31 FBXL15 ZNF232
OPA3 DLK1 PLD3 ZNF767P MICAL1 PCYT2 ZNF839 L2HGDH TTC33 SHPK ZNF787 MICALL2 TBXAS1 MITF RHPN1-AS1 ITPKC TRIM52 LOC100288387 TMEM209 NECAB3 BAHCC1 KLF2 CAPN5 HOXC13 RAB3IL1
THBS3 HSD3B2 RAD54L2 ARHGAP10 ZNF165 ZNF107 RNF126P1 TUBA3C TRMU NFIX MANBA DLK2 PPP2R3B MTRF1 ZNF16 EPHX2 ARHGAP45 LOC100286937 CAMTA2 TRAF5 RGP1 RAB33B MFSD12 PUS7L MAST3
URM1 LINC01711 IREB2 BCAS3 AKR1B1 PARD6A BRAF IFT54 KIAA0319L CENPQ F3 PIM2 STAR RPL13P5 PAIP2B ARRB2 GTF2A1 KLHL28 LGR4 LOC171220 CSRNP3 PTPN9 CNTRL SGF29 PDLIM2
